Organism: Homo sapiens
Source: KnockTF
Method: differential expression after knockdown or knockout of a transcription factor or cofactor; direction is not given

Most changed genes, in the source's order (500):
DHRS9, PLEKHN1, ZSCAN4, IMPG2, CLEC4F, GALNT14, LOC100130301, OSR1, F11R, SYT4, ATP1A2, HTRA4, WDR49, LOC100128164, PLP1, CYP4F3, ITLN2, TRIML2, RASEF, ALOX5, UNC13C, GADD45G, NXPE1, COL2A1, PCSK1,
OR4A15, IQSEC3, DKK1, MYH2, FRMPD2, GLRA2, CYP26A1, GDF10, LOC100129716, ERICH5, PNLIPRP2, FBP2, TTTY17A, PHF11, ATP8B1, OR2T5, CT45A1, PPP1R1B, SNAR-B2, SLC18A1, PLCL1, LRRC74A, EFCAB10, KCNJ5-AS1, CIBAR2,
MAP1LC3C, NAALAD2, NPFFR2, FKSG29, ITM2A, DDIT4L, GABRR1, ANKUB1, CCDC157, TEK, EBF3, TCF21, DEFB114, IFNE, CYP4F2, CCK, HSD11B1, LOC339751, C1QA, B3GALT4, CMTM5, LYZL4, MAPK4, RMST, TIMD4,
TKTL2, OSTN, MLIP, EGR4, LINC00161, TIGD5, GPR15LG, LOC644100, CXCL17, SH2D7, MGP, TNFRSF10D, ELMO1, VSTM1, PASD1, EGFL6, ITIH6, FUT3, SNTG2, USP51, SERPINI2, HDC, PSORS1C3, DMGDH, KLHL14,
MET, IGFBP5, TRIM31, CSTA, SCARNA9, FEV, CFAP144, BIRC8, PTGDR2, VSTM2A, LPAR5, GPR87, CCL13, SDHAF3, OR4C45, RNASE6, MOGAT1, HES5, PLAC9, AKNAD1, TOX3, LIMS3, KCND1, ELAVL3, GPNMB,
SCARNA17, ZP1, SLC13A5, CPO, GALNT15, ERC2, SHISA9, LOC440173, TMEM196, ABCA12, CEND1, PROK2, ECM2, TSGA10, GATA2, NEBL, NHS, ZFP90, CFTR, EPSTI1, MEDAG, BNIP5, AHSG, ETV7, CABP7,
GALNT5, LALBA, PLEK2, DCX, IQUB, BEST1, TG, UBD, GCNT3, LIX1, KCNK3, TMEM225, LOC646960, NXT2, NFE2, RNF150, LINC00111, MYO1A, IGSF9B, NR1D1, TTTY5, KRTAP7-1, PDYN, OR5J2, IRX1,
GATA3, PDIA5, PCOLCE2, CPXCR1, C5orf46, HEY1, AMIGO2, CKM, ANKK1, CDC42BPG, SLC26A9, ZNF474, COL28A1, ITGB2, MSMP, RIT2, KRTAP27-1, PRMT8, GZMK, PTPRB, OR5L1, PLIN1, NCAN, MOG, CATIP,
C12orf42, RLN1, TAGLN2, PADI1, ASXL3, DQX1, ARHGAP25, RUNX1T1, CD82, DMBT1, WNT2B, DNAH7, CXCL3, CHAC1, CDS1, RHOD, CILP, CFAP43, CMTM2, DOK7, INPP5D, CPNE4, OR6C75, SORCS3, OR2A5,
LUM, IL1B, AFAP1L2, KRTAP21-1, PCDH20, ADAM21, CYP2C9, DACH1, FBLN5, ERP27, BST2, SUSD5, LOC285796, VWC2L, OR13C8, C1QL1, LGSN, SPOCK1, CNTN4, KCNJ6, ODAM, DDIT3, TNFAIP3, BMP8A, HLA-DRA,
SOX21, DNAI3, LINC00474, ARL11, TMEM130, SMAGP, UGT2B15, LINC01590, ARSI, PIPOX, C2CD4B, GHR, RGS21, KCNMB2, RSPO4, SULT1C4, KITLG, CCDC83, TIMP3, LHFPL1, OVOL1, SACK1B, CCDC27, ART3, CCL3,
DSCAML1, SPATS1, MSX2P1, KRT5, LOC100133957, AOC3, PCDHA12, MYL9, WDR64, ADAMTS18, TNFRSF10C, GRIA1, FAM209B, BMX, TBC1D8B, SLC7A8, GLS2, ZBBX, AKR1B15, MAK, DENND2D, ADH1A, GDF15, LIPJ, CHML,
SH3PXD2A, OAS2, DLX2, KCNJ2, P3H2, CHIA, RERGL, MARVELD2, LOC647323, ASB9, FLJ16779, LOC643542, PER3P1, TECTB, LINGO3, RHOH, SNAI3, CCL14, TAC3, TSPAN15, KIAA1755, TRNP1, CSPG4, IFITM1, TKTL1,
PRAMEF12, CAMSAP1, LINC02914, ABCA5, CAPN6, FCN2, GIMAP1, CHADL, PKD1L2, GFPT2, LOC400084, COL22A1, CCR4, SLN, LRIT3, TSPAN2, CLCA4, IRS1, OR2G2, AWAT1, SLC4A10, CDH18, NXPH1, OR10AD1, BCL2L14,
SPOCD1, RFPL4B, RPGRIP1, RAB11FIP4, GRHL3, DNAI1, LY6D, IFNB1, SMPX, LRRC66, CCL25, FOXI1, SCGB2A1, CTH, NUPR1, DEFB125, LOC84856, SYCP2, LHX5, CFAP53, C1QTNF7, IFITM2, SPDYA, ADGRG2, RGN,
IFI27, BEST3, GNA14, HCG22, CYP4F22, F2RL2, MT4, IFITM3, HSF5, B3GALT2, CCDC30, PLK2, DMTN, SPRR4, EGR3, LOC100129148, INHBA, GNLY, ATP4A, TREM2, SPANXB1, RGCC, SIGLEC11, SMIM43, PMCHL1,
NCMAP, OAS1, LBX1-AS1, TEX14, SYT14, PLEKHG4, GFI1, OR9G9, DRC1, CXorf65, SPATA4, GARIN6, DHRS3, MRPL48, OAS3, FAM131B, ADRA1D, CCDC160, ZNF556, VEGFC, KCNIP1, IFITM4P, PAK6, GBP5, CKMT2,
TINCR, OR2T4, ACTG2, H1-1, CYP3A5, PLAU, FAP, ZNF436, AP1S3, OR8J1, FBLIM1, ISG15, IL17F, OR13C3, CALN1, ACOT6, RNF144B, SBSN, H2AP, DOCK10, LINC00589, CMYA5, VNN3P, DTX4, HHIP,
MPO, SERPINA9, CCL5, HTR5A, PLEKHA7, OR14I1, CLPSL2, NTN5, CHRM1, SCN2A, OR10J3, NECTIN4, C1orf162, LCE1B, SLC3A2, MALL, ABTB2, AKR1E2, CHCT1, SLC25A20, TEX19, ZNF554, COX8C, LPAR6, SCN1B,
KCNK17, APLF, TNFRSF13B, STAP2, OR5M10, LAMA2, PKD1L1, ARHGAP20, CH25H, C1QTNF9, MIA, PTGIR, TYR, HOXB1, LY96, TMEM204, ONECUT1, SFRP2, POSTN, KCNG1, GLT8D2, OVGP1, MYH4, FAM167A, PALM2AKAP2

Perturbed factor: SOX2 (DataSet_03_245)
